# AD-94-TN76_10uM

Organism: Homo sapiens
Source: Harmonizome dataset NIBR DRUG-seq U2OS MoA Box Gene Expression Profiles
Set type: drug perturbation
Association: gene-drug perturbation associations by differential expression of gene following drug perturbation
Measurement: gene expression by RNA-seq

Dose=10uM, Probucol, Serine Protease Hepsin Inhibitors;ABCA1-mediated cellular lipid efflux inhibitor;Antioxidants targeting ABCA1, HPN (Novartis, 4912)

Increased expression (1):
MYH6

Link: https://pubchem.ncbi.nlm.nih.gov/compound/4912
